Organism: Homo sapiens
Source: Enrichr library LINCS L1000 Chem Pert
Set type: genes differentially expressed after treatment with a drug or compound
Resource: https://clue.io/

Up-regulated or higher (130):
NR4A3, XCL1, IGLL3P, IGHD, HMOX1, CUX2, FOS, LMO4, ADIRF, EPHA4, NT5E, CDK5R1, RGS16, SPRY1, THBD, H2BC8, ZBED2, ADH1C, KLF4, IGKC, CHAC1, KRT6A, HSD17B6, MT1H, IGHM,
ZNF423, TF, EMP1, GADD45B, SLC38A2, SIK1, HSPA6, C1orf56, PPP1R15A, BAG3, PDE2A, IER2, LGALS3, JUNB, SERPINF1, TXNL4B, NELL2, COL3A1, KRT23, RGCC, SLC2A3, CXCR4, GPM6B, MPZL2, HSPH1,
HDAC9, ZIC1, CREM, MT1F, A2M, IGKV4-1, ZNF331, ARC, CA2, PRKAR2B, SAT1, SPRY4, ARL4C, DUSP6, TFAP2A, CXADR, BCL6, EDN3, HES1, MT1X, ZFP36, MT1HL1, NR4A2, IL1RN, CTH,
KRT17, MT1E, DDIT3, RGS1, GPER1, IER5, RBP1, ATF3, PTPRC, NR4A1, CAMK2N1, H2BC5, TRIB1, FOSB, DNAJB1, PHLDA1, S100P, NET1, CDH1, RGS2, RGS5, ASPN, CXCL9, EGR3, HLA-DQB1,
VEGFA, GATA2, RAP1GAP, MEF2C, MT1G, HSPA1A, CP, SPARCL1, ID1, MT1M, CCK, BTG2, CHORDC1, SERPING1, EGR1, IGL, DUSP1, IGLJ3, DUSP2, IGKV1-5, ID2, RUNX3, PERP, ID3, SST,
FRZB, CRABP1, SLPI, PCDH17, SFN

Down-regulated or lower (45):
- ALDH1A1 (aldehyde dehydrogenase 1 family member A1)
- ARHGEF12 (Rho guanine nucleotide exchange factor 12)
- BNIP3L (BCL2 interacting protein 3 like)
- BST2 (bone marrow stromal cell antigen 2)
- CCNG1 (cyclin G1)
- CD164 (CD164 molecule)
- CLINT1 (clathrin interactor 1)
- COL5A1 (collagen type V alpha 1 chain)
- CXCL8 (C-X-C motif chemokine ligand 8)
- CYP1B1 (cytochrome P450 family 1 subfamily B member 1)
- DHCR24 (24-dehydrocholesterol reductase)
- DKK1 (dickkopf Wnt signaling pathway inhibitor 1)
- EFEMP1 (EGF-like fibulin extracellular matrix protein 1)
- ERAP2 (endoplasmic reticulum aminopeptidase 2)
- FGFR3 (fibroblast growth factor receptor 3)
- FLNA (filamin A)
- FLNB (filamin B)
- HOXA5 (homeobox A5)
- IL6ST (interleukin 6 cytokine family signal transducer)
- JPT2 (Jupiter microtubule associated homolog 2)
- KIF2C (kinesin family member 2C)
- LAMC1 (laminin subunit gamma 1)
- LGALS3BP (galectin 3 binding protein)
- MAGED1 (MAGE family member D1)
- MARCKS (myristoylated alanine rich protein kinase C substrate)
- MGAT2 (alpha-1,6-mannosyl-glycoprotein 2-beta-N-acetylglucosaminyltransferase)
- NOTCH2 (notch receptor 2)
- NRIP1 (nuclear receptor interacting protein 1)
- PALLD (palladin, cytoskeletal associated protein)
- PDZK1IP1 (PDZK1 interacting protein 1)
- PLAT (plasminogen activator, tissue type)
- PLOD2 (procollagen-lysine,2-oxoglutarate 5-dioxygenase 2)
- PTX3 (pentraxin 3)
- RRS1 (regulator of ribosome synthesis 1)
- SEC23A (SEC23 homolog A, COPII component)
- SERPINE2 (serpin family E member 2)
- SFRP1 (secreted frizzled related protein 1)
- SKIC2 (SKI2 subunit of superkiller complex)
- SPARC (secreted protein acidic and cysteine rich)
- SULT1C2 (sulfotransferase family 1C member 2)
- TCN1 (transcobalamin 1)
- TIMM9 (translocase of inner mitochondrial membrane 9)
- TNFAIP2 (TNF alpha induced protein 2)
- TNFRSF10B (TNF receptor superfamily member 10b)
- UCHL1 (ubiquitin C-terminal hydrolase L1)

Gene list: LJP005 HA1E 24H-withaferin-a-3.33
